Gene set: ALKBH2
Species: Homo sapiens
Database: Harmonizome dataset LINCS L1000 CMAP CRISPR Knockout Consensus Signatures
Description: alkB, alkylation repair homolog 2 (E. coli). The Escherichia coli AlkB protein protects against the cytotoxicity of methylating agents by repair of the specific DNA lesions generated in single-stranded DNA. ALKBH2 and ALKBH3 (MIM 610603) are E. coli AlkB homologs that catalyze the removal of 1-methyladenine and 3-methylcytosine (Duncan et al., 2002 [PubMed 12486230]).[supplied by OMIM, Mar 2008] (NCBI Entrez Gene Database, 121642)
Link: https://ncbi.nlm.nih.gov/gene/121642
Set type: gene perturbation
Association: gene-gene associations by differential expression of gene A following perturbation of gene B
Measurement: gene expression by L1000 assay

Increased expression (249):
STK10 PEG10 TFPI2 DLK1 SRGN HSPA1A DHRS2 RB1 SCG5 RGS1 STC2 FOSB LGALS3BP ANPEP PENK MLPH ADI1 FN1 TIMP1 SGCE MAGEA3 ISG15 ZIC1 NIBAN1 DNAJA3
NAV2 ATG101 CADM1 MET PDGFC C1QA CYBA TRIB3 ABCC4 BST2 NID2 ATF3 TWIST1 FTH1 NOTCH2 ALDH2 MAPKAPK5 YTHDF1 DVL1 TNS3 MGLL IFI6 NOTCH2NLA SOX9 IL6
BTBD3 AHR IFRD1 ZFP36L1 NR4A1 SYNM CXCL8 CD55 PROM1 ZNF331 LOXL2 VNN1 TSC22D1 CLGN GREM1 CNPY3 SLC2A10 PFKM TNFRSF10B RRBP1 PLXNB2 KDELR3 PLK2 MPRIP EFNB2
TOMM34 SPRY2 MAD1L1 OXTR ATP2B1 NAXD PLXNC1 HSPA6 SIK1 MMP2 P4HTM MAP4K4 CSRP2 MBNL1 GNG11 RBCK1 COL6A2 IFITM3 RFTN1 LSP1 QKI CDH2 COL9A2 DYNLL1 BICC1
DDRGK1 EXT1 APOB TPCN1 TSPO KLK11 TGFBI IL6ST APOLD1 NR4A2 HMOX1 ARPC1B IGFBP4 PDLIM4 WWTR1 RTN2 PLIN2 AMPD2 PRKAR1A RIN2 ZSCAN18 AMPD3 FOXD1 MMD MT1M
UBL3 ODC1 PFDN2 SLC20A1 SGK1 MMP19 TM4SF1 SNRPB RHOBTB3 MRC2 ROBO1 VCAM1 LEPR GBA1LP DCT NFE2L2 C5AR1 UPF3A LYPD1 IL13RA2 RBPMS TFRC KAZN ASAH1 DGKD
IFITM2 POR LAPTM4B TNIK DOCK9 GLS INHBB LAGE3 NBL1 GOLM1 SOCS2 C1QB PLEKHM1 MYL1 ITPKB SST TES JMJD6 TRIB1 COL6A1 TNFRSF25 VPS37B PLOD1 EZR AHSG
OGFOD3 XIC SDC4 SOCS3 PMP22 H1-0 KAT2B DDAH1 TDO2 ANXA3 STXBP6 SEC24C PLCB1 FGG ACD PFKFB3 L1CAM SIRT1 ICAM2 ARID4A IRF9 TMX4 WIPF1 TIPARP PXDN
CLIP2 NGRN SDF4 LEPROTL1 SUCO PFN2 CTSA VPS72 ALDH1A3 MAPKBP1 DUSP1 MRPL20 UCP2 IGSF3 TSPAN4 DAP CDK11A GALNT7 PLP1 CREM PDZRN3 FAM50A MUC16 PHC2 PXDC1
MALT1 WNT5A TRPV2 BMP2 AK1 NRIP1 ARHGEF7 SORL1 ZFHX4 EHBP1L1 RIN3 WWC3 PLOD2 ENTPD4 SUPV3L1 SH3TC1 WNT5B PPP1R15A VNN2 TBL2 ADAP2 APMAP SKIC2 MAGED2

Decreased expression (250):
RPS4Y1, CXCL14, PLN, S100A8, AQP3, HOPX, CRYBG1, ASPN, SPRR1B, HPGD, VSNL1, KRT6A, CTNNAL1, SNAP25, ADH1B, CAST, PGAM1, CXADR, S100A9, TLCD3A, EIF1AY, S100A2, PALLD, RAB25, NRN1,
SELENOP, HOXC6, CEACAM5, SLC27A2, TXN, MMP7, GLUL, NFKBIE, SLC16A1, ENPP2, SERPINB5, TACSTD2, SCNN1A, KDM5D, SYT1, CST1, NR2F2, KRT6B, PAK1, NPY1R, CD99, ABHD17B, PPL, ESRP1, MMP12,
BPHL, S100A7, CSTA, CALB1, OLFM1, DPEP1, ACTA2, CEACAM1, MGP, TOX3, KRT16, CD27, STOM, RBBP4, CDC42EP3, MS4A1, B3GNT2, ACOX2, COL10A1, CYP26B1, CPA3, SPRR1A, CALD1, SERPINB9, PTGER4,
YBX3, OPHN1, ME2, SORD, SDC1, HEATR1, CCL19, CDH1, KRT5, MAFB, TGFBR3, CLDN8, NUSAP1, UMOD, SFRP4, SH3YL1, SERPINF1, RPL14, CNOT8, ADAM28, NELL2, KRT15, CD2, MAP2K6, FBXW7,
CRK, AOC1, EPCAM, DDR2, BBOX1, TNFAIP8, NPHS2, SGPP1, GABRP, MXRA5, CCL14, TBL1XR1, SPINK5, MYH11, RHOA, CEACAM6, STX3, EXOC5, NQO2, PLPP1, CD8A, TMEM176B, CLDND1, SLC47A1, IRF6,
DCUN1D4, AHCY, EMCN, SLC12A1, USP9Y, EFEMP1, NDRG1, AHNAK2, OLFM4, KRCC1, CLIP1, UBXN7, PLAU, UQCRC2, BHMT, CD52, PTPRO, SET, TAF9B, CTSV, GMDS, LEFTY1, ZNF204P, TNFSF10, CHGB,
CLEC11A, ITGA6, LSR, RHCG, COL5A2, PODXL, ELANE, KCNK5, CES1, HLA-DOB, RAB23, F2R, NCK1, ENPEP, FERMT1, EAF2, SPINK2, FZD5, NRGN, CDH3, CASP2, DSG3, SMIM8, ZNF277, MPZL2,
PARM1, GNA14, GPR87, INSR, ECI2, CLCA4, FABP7, CARHSP1, ECM2, RNF128, NFYB, CCND2, GZMA, MNAT1, GTPBP8, PAH, SERPINI1, TACC1, MPO, PTGER3, FOXC1, NFYA, COBLL1, ALDOB, MME,
CFD, CLCA2, FRZB, SPRR3, CAV1, THY1, BSPRY, GDE1, ZFP36L2, PTH1R, GCH1, CYP4F2, AGPS, MMP9, CD200, RHOH, ABHD4, ZNF271P, MEN1, CD1A, GAL, NSDHL, ATG5, APOL2, USP7,
TWSG1, SLC22A8, TGFBR2, TNF, MRPL19, NOTCH3, DMAC2L, CUBN, EIF2S3, OSGEPL1, FAXDC2, SKIC8, CCL18, FGFBP1, AZU1, GUCY1A1, FGD6, PPA2, NPR3, HSD11B1, NEFM, CYP1B1, NOX1, CLNS1A, ANKS1B
